Organism: Homo sapiens
Source: Harmonizome dataset NIBR DRUG-seq U2OS MoA Box Gene Expression Profiles
Set type: drug perturbation
Association: gene-drug perturbation associations by differential expression of gene following drug perturbation
Measurement: gene expression by RNA-seq

Increased expression (5):
- ADGRE2 (adhesion G protein-coupled receptor E2)
- RPL23 (ribosomal protein L23)
- APRT (adenine phosphoribosyltransferase)
- NNMT (nicotinamide N-methyltransferase)
- COX7C (cytochrome c oxidase subunit 7C)

Gene set: BC-76-HY47_0.1uM
Dose=0.1uM, Nvp-aew541, IGF1R inhibitor;MTH1 inhibitor targeting IGF1R, NUDT1 (Novartis, 11476171)
Link: https://pubchem.ncbi.nlm.nih.gov/compound/11476171
